Organism: Homo sapiens
Source: Harmonizome dataset Tahoe Therapeutics Tahoe 100M Perturbation Atlas
Set type: drug perturbation
Association: gene-drug perturbation associations by differential expression of gene following drug perturbation
Measurement: gene expression by RNA-seq

Increased expression (100):
FGFR2, DSPP, GAPDH, MYH9, EZR, HSP90AB1, LOC112694756, SPTBN1, RALGAPA2, MBNL2, MACC1, RPS3, KLF5, LOC102724023, PPP1R15A, PLEC, MYOF, AHNAK, ST14, EXT1, AKAP9, MGAM2, CTNNA1, RPL19, PRELID2,
TMC5, DSCAM, ZNF292, DSTN, PTPRK, CLMN, HSP90AA1, HSPA5, TPI1, ZKSCAN1, TM4SF1, EEF2, GFPT1, TMEM45B, TIPARP, ADGRF1, KDM3A, APLP2, PABPC1, EPCAM, LDHA, PDIA4, HDLBP, TMF1, PPIA,
UBC, SYNE2, RPS12, ARL6IP1, CDK19, RPL18, FNIP1, COG6, KIDINS220, H1-0, TMSB4X, SSR1, RAB11FIP1, PGK1, KIF16B, SPTAN1, TRIM2, RPL3, FTL, EIF4H, RACK1, FAM13A, ANXA11, CNKSR3, SPATS2L,
SEL1L, GOLGB1, HERPUD1, PNRC1, H1-10, RRBP1, RNF213, ARHGEF12, HSPA8, PHF3, HKDC1, TXNIP, RPS27A, BNIP3L, SORL1, EEF1G, ALPK1, EIF2AK2, COPG1, TMEM123, AGR3, RPL13A, SEPTIN9, FHIP1A, LRRTM4

Decreased expression (100):
GMDS, NPSR1, CEMIP, TMSB10, MAML2, HSD17B12, SCD, PTMA, FLNB, EHBP1, CEACAM6, RPL35A, BCL2L1, S100A6, TNIK, PRKCA, FAT1, ITGA6, PTPN12, CUX1, ACACA, SLC2A1, ASPH, PDIA3, WWC1,
ABCC3, CD46, INSIG1, MTHFD1L, SLC6A14, CD55, PTPRG, UBASH3B, POTEF, DLG1, HMGCS1, SULF2, HMGB1, ATP1B1, GPX2, TRPS1, HMGA1, FAF1, POLA1, NHSL1, SRPK2, YWHAZ, NF1, CCND1, ANO1,
MSI2, TMCC1, KPNB1, ROCK2, DENND1A, RPLP1, TFRC, SMARCC1, YAP1, TNS4, ACSL3, FMNL2, EIF4G3, DIAPH2, FDFT1, PHF14, DYNLT3, BAZ1B, PRKDC, CAMKMT, SKAP1, S100A9, MYO1E, ACSS2, HNRNPA2B1,
AUTS2, TPM4, WARS1, PKP4, SMC4, CEACAM1, LLGL2, RASAL2, SLC7A11, CEACAM5, CBX3, PHLDA1, IMMP2L, ZFP36L2, EGR1, TAF15, KLK10, DLC1, RRM2, LRCH1, UBE3C, RAB7A, MED13, ITGA2, TCF12

Set: Sonidegib_KATO III
Sonidegib perturbation in KATO III cell line (Tahoe Therapeutics)
